Organism: Mus musculus (genes given as human orthologs)
Source: Harmonizome dataset GEO Signatures of Differentially Expressed Genes for Gene Perturbations
Set type: gene perturbation
Association: gene-gene associations by differential expression of gene A following perturbation of gene B
Measurement: gene expression by microarray

Increased expression (150):
- ABCA1 (ATP binding cassette subfamily A member 1)
- ABCF1 (ATP binding cassette subfamily F member 1)
- ACO2 (aconitase 2)
- AHCYL1 (adenosylhomocysteinase like 1)
- ALG5 (ALG5 dolichyl-phosphate beta-glucosyltransferase)
- ALOXE3 (arachidonate epidermal lipoxygenase 3)
- ARHGEF28 (Rho guanine nucleotide exchange factor 28)
- ART5 (ADP-ribosyltransferase 5)
- ASPSCR1 (ASPSCR1 tether for SLC2A4, UBX domain containing)
- ATF3 (activating transcription factor 3)
- BOD1L1 (biorientation of chromosomes in cell division 1 like 1)
- BRD3 (bromodomain containing 3)
- CAP1 (cyclase associated actin cytoskeleton regulatory protein 1)
- CARHSP1 (calcium regulated heat stable protein 1)
- CASC3 (CASC3 exon junction complex subunit)
- CBX5 (chromobox 5)
- CCNB1IP1 (cyclin B1 interacting protein 1)
- CCNJ (cyclin J)
- CD8A (CD8 subunit alpha)
- CDCA5 (cell division cycle associated 5)
- CDX4 (caudal type homeobox 4)
- CHAF1B (chromatin assembly factor 1 subunit B)
- CLCN7 (Cl-/H+ antiporter 7)
- CLOCK (clock circadian regulator)
- COMMD5 (COMM domain containing 5)
- COQ10A (coenzyme Q10A)
- COX8A (cytochrome c oxidase subunit 8A)
- CPE (carboxypeptidase E)
- CRK (CRK proto-oncogene, adaptor protein)
- CRTAP (cartilage associated protein)
- CSNK2B (casein kinase 2 beta)
- CTSB (cathepsin B)
- CXCR3 (C-X-C motif chemokine receptor 3)
- CYRIB (CYFIP related Rac1 interactor B)
- DCAF11 (DDB1 and CUL4 associated factor 11)
- DCAF8 (DDB1 and CUL4 associated factor 8)
- DDX3Y (DEAD-box helicase 3 Y-linked)
- DEAF1 (DEAF1 transcription factor)
- DIAPH1 (diaphanous related formin 1)
- DNAAF11 (dynein axonemal assembly factor 11)
- DRC4 (dynein regulatory complex subunit 4)
- DVL2 (dishevelled segment polarity protein 2)
- EHD1 (EH domain containing 1)
- EIF2S1 (eukaryotic translation initiation factor 2 subunit alpha)
- EIF4EBP1 (eukaryotic translation initiation factor 4E binding protein 1)
- EMP3 (epithelial membrane protein 3 (MAM blood group))
- F9 (coagulation factor IX)
- FGF1 (fibroblast growth factor 1)
- FGF12 (fibroblast growth factor 12)
- FKBP1B (FKBP prolyl isomerase 1B)
- FUT1 (fucosyltransferase 1 (H blood group))
- GADD45A (growth arrest and DNA damage inducible alpha)
- GALR2 (galanin receptor 2)
- GIT1 (GIT ArfGAP 1)
- GJA10 (gap junction protein alpha 10)
- GKAP1 (G kinase anchoring protein 1)
- GPANK1 (G-patch domain and ankyrin repeats 1)
- GPR12 (G protein-coupled receptor 12)
- GRIN2D (glutamate ionotropic receptor NMDA type subunit 2D)
- GTF2H4 (general transcription factor IIH subunit 4)
- GUCA2A (guanylate cyclase activator 2A)
- HDGFL2 (HDGF like 2)
- HMGB4 (high mobility group box 4)
- HNRNPAB (heterogeneous nuclear ribonucleoprotein A/B)
- HOXA6 (homeobox A6)
- HOXC5 (homeobox C5)
- HSD17B12 (hydroxysteroid 17-beta dehydrogenase 12)
- HSF2 (heat shock transcription factor 2)
- HSPA5 (heat shock protein family A (Hsp70) member 5)
- HTR1A (5-hydroxytryptamine receptor 1A)
- IL1RAP (interleukin 1 receptor accessory protein)
- ITPR2 (inositol 1,4,5-trisphosphate receptor type 2)
- KCNA4 (potassium voltage-gated channel subfamily A member 4)
- KCNJ1 (potassium inwardly rectifying channel subfamily J member 1)
- KLHDC4 (kelch domain containing 4)
- KRAS (KRas proto-oncogene, GTPase)
- LAPTM4A (lysosomal protein transmembrane 4 alpha)
- LSS (lanosterol synthase)
- MAP1LC3A (microtubule associated protein 1 light chain 3 alpha)
- MCM3AP (minichromosome maintenance complex component 3 associated protein)
- MED24 (mediator complex subunit 24)
- MEIS3 (Meis homeobox 3)
- MKRN3 (makorin ring finger protein 3)
- MLF2 (myeloid leukemia factor 2)
- MRPL11 (mitochondrial ribosomal protein L11)
- MRPL17 (mitochondrial ribosomal protein L17)
- MRPL50 (mitochondrial ribosomal protein L50)
- MRPS7 (mitochondrial ribosomal protein S7)
- MYH10 (myosin heavy chain 10)
- MZT2A (mitotic spindle organizing protein 2A)
- NCAPH (non-SMC condensin I complex subunit H)
- NCS1 (neuronal calcium sensor 1)
- NMBR (neuromedin B receptor)
- NME4 (NME/NM23 nucleoside diphosphate kinase 4)
- NRG3 (neuregulin 3)
- NRK (Nik related kinase)
- NUMB (NUMB endocytic adaptor protein)
- NXPH2 (neurexophilin 2)
- ODC1 (ornithine decarboxylase 1)
- PARN (poly(A)-specific ribonuclease)
- PC (pyruvate carboxylase)
- PER1 (period circadian regulator 1)
- PER3 (period circadian regulator 3)
- PHF23 (PHD finger protein 23)
- PKIG (cAMP-dependent protein kinase inhibitor gamma)
- PPARGC1A (PPARG coactivator 1 alpha)
- PRKACB (protein kinase cAMP-activated catalytic subunit beta)
- PRKAR1B (protein kinase cAMP-dependent type I regulatory subunit beta)
- PRP4K (pre-mRNA processing factor kinase PRP4K)
- RAB33B (RAB33B, member RAS oncogene family)
- RAD23B (RAD23 nucleotide excision repair protein B)
- RBM3 (RNA binding motif protein 3)
- RCC1 (regulator of chromosome condensation 1)
- RGR (retinal G protein coupled receptor)
- ROCK2 (Rho associated coiled-coil containing protein kinase 2)
- RXRG (retinoid X receptor gamma)
- SEPHS1 (selenophosphate synthetase 1)
- SETD6 (SET domain containing 6, protein lysine methyltransferase)
- SF3B3 (splicing factor 3b subunit 3)
- SLC25A14 (solute carrier family 25 member 14)
- SLC25A45 (solute carrier family 25 member 45)
- SLC2A5 (solute carrier family 2 member 5)
- SLC39A3 (solute carrier family 39 member 3)
- SP1 (Sp1 transcription factor)
- SPCS2 (signal peptidase complex subunit 2)
- SPINK1 (serine peptidase inhibitor Kazal type 1)
- SPPL3 (signal peptide peptidase like 3)
- SPTA1 (spectrin alpha, erythrocytic 1)
- SRCAP (Snf2 related CREBBP activator protein)
- SRCIN1 (SRC kinase signaling inhibitor 1)
- SYCP3 (synaptonemal complex protein 3)
- SYNE4 (spectrin repeat containing nuclear envelope family member 4)
- SYNGR1 (synaptogyrin 1)
- TACC3 (transforming acidic coiled-coil containing protein 3)
- TBC1D10A (TBC1 domain family member 10A)
- TCF19 (transcription factor 19)
- TENM4 (teneurin transmembrane protein 4)
- TGFBR1 (transforming growth factor beta receptor 1)
- THUMPD1 (THUMP domain 1 NAT10 acetyltransferase adaptor)
- TRAPPC3 (trafficking protein particle complex subunit 3)
- TRIAP1 (TP53 regulated inhibitor of apoptosis 1)
- TSKS (testis specific serine kinase substrate)
- TUBA8 (tubulin alpha 8)
- USP29 (ubiquitin specific peptidase 29)
- VPS54 (VPS54 subunit of GARP complex)
- WNT7A (Wnt family member 7A)
- WWP2 (WW domain containing E3 ubiquitin protein ligase 2)
- ZFP91 (ZFP91 zinc finger protein, atypical E3 ubiquitin ligase)
- ZNF207 (zinc finger protein 207)
- ZNF787 (zinc finger protein 787)

Decreased expression (332):
A2M, AARD, ABCC9, ACE2, ACTA1, ACY1, ADCY2, ADH1C, ADPRS, AK4, AKAP7, ALB, ALDOC, ALOX12B, ALPL, AMBP, AMELY, ANGPT2, ANTKMT, APOA1, APOD, ARL6IP5, ASH1L, AVIL, B4GALT1,
BEX4, BGLAP, BMP8A, BPIFA2, BPIFB1, BTG4, C1QTNF3, C5, CA2, CA6, CACNA1H, CACYBP, CALB2, CALCR, CAMK2B, CAMP, CCK, CCN2, CCN3, CCR3, CD55, CDH16, CDH5, CEBPA, CEBPZ,
CFI, CHD8, CHRNA1, CLEC4F, CNN1, CNTN3, COX6B1, CPNE6, CRABP1, CRAMP1, CRY2, CRYBA1, CST7, CST9L, CUL4A, CUZD1, CXCL6, CYP1A2, CYP3A5, CYP8B1, DBNDD2, DBP, DCUN1D5, DFFA, DKK1,
DMBT1, DMRTB1, DNAJC21, DOK2, EDN2, EGLN1, EGR2, EHHADH, EIF2AK4, EIF2B2, EIF3M, EIF4EBP2, ELMOD3, EML5, ENO3, ENPP1, EPHA2, EPX, ESYT1, ETS2, F5, FABP2, FABP3, FABP9, FAM3B,
FAM3D, FAP, FARSB, FBP1, FBP2, FBXL3, FBXO15, FCF1, FGA, FGB, FGF19, FGF3, FGFBP1, FGG, FHL2, FKBP11, FLNA, FMO1, FOXA1, GALNT1, GALR3, GAS1, GAS2, GATM, GIP,
GNA14, GNB2, GNB5, GOSR1, GPATCH2, GPR33, GUCA1A, H19, HAPLN1, HBG2, HCK, HDAC7, HDGF, HINT2, HOXC9, HOXD9, HS3ST1, HSD17B2, HSPA4, HTRA3, IAPP, ICE1, IFIT3, IFNG, IFNGR1,
IL27RA, IL5, IL9, INPP5A, INPP5K, INS, IPO4, IRX3, ITGA2, ITIH3, ITIH4, IYD, KAZALD1, KCNE5, KCNMB1, KL, KLK3, KLK4, KLK6, KLKB1, KRT19, KRT25, KRT77, KRT83, KRT84,
LDHC, LGALS2, LGALS4, LOC102288414, LONP2, LYVE1, MAD2L1BP, MAF, MAGEB1, MAGEL2, MAP1S, MARCO, MATN1, MATN3, MATN4, MDFI, MLPH, MMP13, MMP3, MORC4, MRPL30, MRPL34, MST1R, MTHFR, MTIF2,
MUC5AC, MXD4, MYBPC3, MYH3, MYL2, MYOC, MYOM1, MYT1, NAV1, NDP, NMU, NPL, NPM1, NR0B1, NR2C1, NR2F1, NRL, NUP188, OCM, OGFR, OLFM1, OSTF1, PADI1, PAH, PCP4,
PDX1, PDZK1, PHOSPHO2, PIAS3, PIGY, PNPT1, POLE2, POMC, POMGNT1, PON2, POU1F1, PPY, PRKCZ, PRKG2, PROM1, PRSS2, PSENEN, PSMB9, PSMD13, PTGDS, PTGR1, PTH, PTPN20, PTPRG, RAPGEF4,
RARRES2, RASAL1, RASSF5, RBM22, RBP4, RCAN3, REG1A, REG3G, REL, RFC2, RFC3, RFC5, RGS4, RLBP1, RNASE1, RNASE2, RPL24, RPL39, RTN3, SAFB, SCAMP2, SCG2, SCN10A, SEC11C, SELENBP1,
SEMA3C, SEMA3E, SENP3, SERPINH1, SFT2D1, SIPA1L2, SIVA1, SLC12A3, SLC22A1, SLC22A4, SLC32A1, SLC37A4, SLC39A7, SLC4A5, SLC5A1, SLC66A2, SNCA, SNX13, SNX14, SOX3, SPINK4, SPP1, SPRY4, SST, STK25,
STK40, STRA13, SULT1C3, SVIL, SYCN, SYT8, TAC3, TAF1D, TBC1D14, TBXT, TECTB, TFF2, TFF3, TIMM23, TNFRSF19, TNNT3, TOMM70, TSHR, TUBA1B, TUFT1, TULP3, UBE2T, UGT2B10, UMOD, UPF2,
VNN1, WDR48, WNT4, ZFP2, ZG16, ZNHIT3, ZP3

Set: AIRE_KO_GDS2274_246_mouse_Medullary thymic epithelial cells (with high CD80 expression)
Study: GDS2274
Link: http://www.ncbi.nlm.nih.gov/geo/query/acc.cgi?acc=GDS2274
